# CPC004 HT29 6H-erythrosine sodium-10.0

Organism: Homo sapiens
Source: Enrichr library LINCS L1000 Chem Pert
Set type: genes differentially expressed after treatment with a drug or compound
Resource: https://clue.io/

Up-regulated or higher (36):
ANGPT2, APOE, ARHGAP25, ASIC2, ATXN2L, AURKA, BABAM2, CALY, CASP10, CCL5, CD84, CHRNG, CIB2, CLDN18, CTNNA1, CTRB2, DIP2A, DYRK1A, FMO2, FN1, FOXG1, GNA15, GNL3L, GRM1, GYG2,
GYS1, HADHA, HLF, HLTF, HMBS, LAMA3, NALF2, POU5F1P4, PRKAR1B, ZNF329, ZZEF1

Down-regulated or lower (36):
ANKRD12 ARHGAP28 C11orf58 CASK CCNC CEP104 CHML CLCC1 CLIC1 COL4A3 CRHR2 CYLD DR1 DYNLT1 EGFR EPB41L1 EPS15 FKBP14 FUT3 GPR85 HMOX1 IL16 ITCH ITGA5 JTB
KCNF1 MBNL1 MEF2C MKNK1 OTOF PGGT1B PMS2P5 RADX SKA1 USP7 WASHC3
